Organism: Homo sapiens
Source: KEA3, L1000FWD kinase drug targets library
Content: genes that change under drugs that target the kinase (L1000)

Genes (463):
CALML5, PLLP, PAIP1, AKAP12, SLC2A10, ACP5, APLP2, POMZP3, MAPK6, VDAC1, IGL, ALDH3A1, PPBP, CYP4B1, IFI6, CLIC3, HP, MAB21L2, TF, ITFG1, AIM2, UCHL1, TGFBI, CXCL13, AHCYL1,
MGP, MX1, MMP12, MARCKSL1, TMEM100, PRSS8, SPATS2L, CRABP1, MMP9, H2BC12L, ANOS1, SCGB2A2, RSAD2, AK4, UTP14A, GRN, ITGBL1, GGA1, CD1E, PRDM2, POLR2L, SCG5, ZFP36L1, PLPP1, CADM1,
ENO2, SCGB2A1, EPRS1, PXDN, BSG, CEACAM5, SUV39H1, H2AC6, SAMD4A, IFI44L, AK2, SNHG14, AMMECR1, IFIT1, LMO3, MSRB2, ZMAT3, PGD, BASP1, LEPROT, ZSCAN31, SLC37A1, HERC5, HERC6, TMEM97,
NRN1, DACH1, CLEC2B, CDKN2A, TMEM47, PHLDA2, CD99, PPP1R3C, MTF2, WT1, NQO1, NAA50, F2RL1, ENTPD4, MT2A, HES1, ALDH3A2, CD55, LDHB, DAB2, CIAPIN1, PEG3, SPARC, AQP3, SFRP1,
STXBP6, EGR3, STAT3, TRIM2, CEMIP, RRM2, BMP2, KLK5, RPS4Y1, PAEP, FAM111A, BPHL, LIME1, IFIT2, MX2, ENPP1, PLEKHJ1, PRG2, CDKN1B, CLEC11A, HOXB6, RAB31, BTN3A1, CCNE2, PROM1,
PER1, IRF9, VEGFA, PTP4A2, IGHM, MRPS18B, IFT122, HLA-DPA1, NPTX2, PTK2, FCMR, SECTM1, PSD3, CXADR, OXA1L, PIP5K1B, LRRC8D, TFF1, S100A6, RUNX3, IFITM1, APOE, DRC9, FOLR1, DHRS2,
ZNF165, HOXC6, YEATS4, KRT7, ANXA3, ZDHHC6, EIF2S3, TCN1, PDGFC, DMD, ENO1, JAM3, TRA2B, RNASE6, LMO2, RCBTB2, CCT6B, MRPS2, IFITM3, APOLD1, CCL20, DNAJC12, MCL1, H2BC12, LITAF,
AREG, KRT13, SLC7A8, CBS, TLCD3A, SRSF7, H2BC5, WSB2, MEIS1, HTRA1, SKAP2, FGFR3, NTS, TFAP2A, TIMP3, VAMP8, CD36, SLC2A1, RAD51C, MSL1, PER2, GJA1, ECM2, ACACB, SLC6A14,
NR1H2, GPM6B, L1CAM, CXCL12, SPRR2B, TCEA1, H2BC8, GULP1, PIP, CXCL5, SNN, MT1E, CD52, SFRP4, ZNF91, KANK1, IGSF3, ARL3, SCG2, CA12, CXCL10, CLNS1A, FNDC3B, APOBEC3G, LPXN,
TIMM10, BST2, EIF2AK2, RGS13, TLE2, TNFAIP3, IRS2, ARMCX2, ARHGAP29, H2BC7, PSIP1, AEBP1, STAT1, TRPV2, SPEN, CLU, PLXNA1, LARP1, CMTM6, TSPAN8, CXCL8, IFIT3, ISG15, SNRPG, TUSC3,
GUCA2A, ACOX2, RPA3, CALB1, EXT1, GCLC, PFN2, MBNL1, ABAT, GDI2, CHI3L1, OAS1, CLTB, GPD1L, RNH1, RAP1GAP2, ID4, PAN2, GARRE1, LPL, CPT1A, ANK3, TSPAN4, UGT2B28, GMFG,
SINHCAF, ABLIM1, NEFL, QPCT, CXCL3, COL5A2, PRR15L, STK39, ASNS, IFFO1, SPOCK1, GALNT3, SLC1A1, CRYAB, ARPP19, PCCA, EFNB2, CDK16, PSPH, RTN1, FILIP1L, DSC2, SERPING1, UBE3C, NAMPT,
KIAA0753, CCND2, CES1, VGLL4, IL32, ZBTB35, GABRP, B4GALT5, PHGDH, IGKV1-5, CSRP2, AGTR1, ADGRL2, TNS1, ZFPM2, DKK3, DUSP3, IL6ST, LDOC1, SERPINA1, ARHGAP32, KRT17, CTSC, IL7R, TJP2,
DCN, SPINK4, H2BC6, PLEKHA5, PSMD10, ACTG2, WIPF2, TIMM22, SH3BP5, OGT, FN1, RNASET2, MT1H, G6PD, ATP5F1C, ABCG2, CX3CR1, ENSA, STK32B, DNTT, PGK1, EXOSC4, LIF, COL4A5, SCGB1D2,
SPINK1, SF1, ISG20, SEL1L3, GRIA2, RNF167, SOD2, IFI27, MRPL20, MINDY1, LY6E, CRNN, CBX3, SLC25A14, OASL, CHP1, ATP8A1, ATP1A1, PIH1D1, IDO1, PLBD1, INA, CYP2B7P, MSLN, RPS6KA1,
TCF4, CCN1, PDHA1, ELF5, EPB41L4B, SIK1, IER2, XPO7, KRT23, GAP43, TM4SF1, SLC25A37, SORL1, OAT, LIMCH1, AGRN, TIAM1, LPCAT1, CCL8, LYN, NUPR1, CTSZ, TOX, RHCG, ALOX5,
GADD45B, CCN2, NCK1, OAS2, ATG3, IGHD, FAM3C, CCNB2, BEX3, NFIB, DCUN1D4, BAX, PDK4, UBE2E3, POSTN, TAF1D, NPRL2, CYP24A1, OAS3, SPRR3, MAGEB2, VTCN1, PLAC8, DHRS7, KRT81,
SAT1, RBMS1, FADS3, IFI44, CCND1, TNC, VLDLR, RGS10, KCTD12, DMTF1, SLC12A7, MYB, STMN2, ACKR3, EDN1, ITM2A, SYBU, TNFSF10, ADD3, SLC38A1, SLC47A1, MGLL, RAB25, CAPN2, NDC80,
SLC27A3, C2CD5, RXYLT1, COL6A2, ADAMTS5, S100A14, ANGPT2, LRIG1, ADGRL4, CAV2, LEF1, RHOQ, CELSR2

Set: KIT.MET LJP002 MCF7 24H:BRD-K66538826-001-03-1:10
